Organism: Homo sapiens
Source: Harmonizome dataset NIBR DRUG-seq U2OS MoA Box Gene Expression Profiles
Set type: drug perturbation
Association: gene-drug perturbation associations by differential expression of gene following drug perturbation
Measurement: gene expression by RNA-seq

Increased expression (45):
- MT2A (metallothionein 2A)
- MT1E (metallothionein 1E)
- ATP5MC3 (ATP synthase membrane subunit c locus 3)
- TIMP1 (TIMP metallopeptidase inhibitor 1)
- HBA2 (hemoglobin subunit alpha 2)
- LHFPL3 (LHFPL tetraspan subfamily member 3)
- BLVRB (biliverdin reductase B)
- MYEOV (myeloma overexpressed)
- CCDC85B (coiled-coil domain containing 85B)
- MRPL41 (mitochondrial ribosomal protein L41)
- JPT1 (Jupiter microtubule associated homolog 1)
- MYL12B (myosin light chain 12B)
- MYL12A (myosin light chain 12A)
- IER3 (immediate early response 3)
- IL18 (interleukin 18)
- SF3B5 (splicing factor 3b subunit 5)
- CLU (clusterin)
- POLR2L (RNA polymerase II, I and III subunit L)
- RPL18 (ribosomal protein L18)
- MT1X (metallothionein 1X)
- RPS10 (ribosomal protein S10)
- PRKG1 (protein kinase cGMP-dependent 1)
- AKR1B1 (aldo-keto reductase family 1 member B)
- TMEM205 (transmembrane protein 205)
- VKORC1 (vitamin K epoxide reductase complex subunit 1)
- RPS18 (ribosomal protein S18)
- APRT (adenine phosphoribosyltransferase)
- A1BG (alpha-1-B glycoprotein)
- CT83 (cancer/testis antigen 83)
- CKB (creatine kinase B)
- IRGM (immunity related GTPase M)
- ATOX1 (antioxidant 1 copper chaperone)
- MRPL52 (mitochondrial ribosomal protein L52)
- GSN (gelsolin)
- PPP1R1A (protein phosphatase 1 regulatory inhibitor subunit 1A)
- RPS15A (ribosomal protein S15a)
- ACTG1 (actin gamma 1)
- SYTL5 (synaptotagmin like 5)
- KIF6 (kinesin family member 6)
- STMN4 (stathmin 4)
- FXYD7 (FXYD domain containing ion transport regulator 7)
- COX5B (cytochrome c oxidase subunit 5B)
- RPL23 (ribosomal protein L23)
- CD9 (CD9 molecule)
- DLGAP3 (DLG associated protein 3)

Decreased expression (74):
SERPINH1, MFAP2, AP1M2, GPC1, CENPM, HDGF, GSDMD, S100A2, KRT75, LRRC41, TNNT2, ERG28, KEAP1, EDN2, MZT2B, PHF19, TLE5, MZT2A, IRAK1, SLC12A7, DNLZ, LSM7, MEPCE, TUBA1B, ERGIC3,
PHPT1, TRIP6, TAX1BP3, CLPTM1L, PMF1-BGLAP, HOMER3, SMIM29, LRRC75A, PPP1CA, RNASEH1, AXL, GNAS, HDLBP, TK1, TRIM28, CAMK1, LGALS3BP, SUMO2, PDLIM1, TIMCC, ZNF428, SRMS, TNNI3, NINJ1, DNAJC5,
FASN, PPP2R1A, SNRNP70, CAVIN1, PIEZO1, MARCKSL1, FTL, VMA22, CAPNS1, KCNJ3, MOV10, MYBL2, TAGLN, LOXL1, C12orf57, CRTAP, ACKR3, RABL6, WASHC2A, KRT81, NPPC, BCAR1, CHD3, PLEC

Gene list: AA-23-FM46_0.01uM
Dose=0.01uM, Dacinostat, HDAC 1/2/3/6/8/10/11;Histone Deacetylase (HDAC) Inhibitors;Apoptosis Inducers;Antimitotic Drugs targeting HDAC9, HDAC6, HDAC5, HDAC7, HDAC8, HDAC11, HDAC10 (Novartis, 6445533)
Link: https://pubchem.ncbi.nlm.nih.gov/compound/6445533
